Organism: Homo sapiens
Source: Harmonizome dataset CM4AI KOLF21J CRISPRi Gene Perturbation Atlas
Set type: gene perturbation
Association: gene-gene perturbation associations by differential expression of gene A following perturbation of gene B
Measurement: gene expression by RNA-seq

Increased expression (391):
MFAP3, ZNF557, TLCD3A, SEPTIN5, C1QTNF6, SPTBN4, ZEB1, PICALM, CST3, PRRX2, FZD4, SLC25A18, CCDC102B, CCDC102A, CCDC39, SHISA4, COMMD8, DPP4, ZC3H12B, KCNH5, RNF122, ANKRD54, TLE6, NUDT13, CRISPLD2,
EPOR, ZNF490, RIPOR1, DLC1, SENP1, INPP5K, MED18, SMAD6, CENPB, BRINP2, LRRTM2, CACNB3, MRGPRF, TLCD4, PAXBP1, ABITRAM, ANKRD13C, GAD1, GPR135, MAFF, EVA1B, SMIM19, LMO7, KANSL2, PTGFRN,
GCA, SNAP23, TOMM6, SLC7A5, TMEM120A, EIF1, NCBP2, MYCN, TCF7L2, MSANTD4, SIRT3, SLC8B1, ZNF800, RTEL1, BRIP1, FAM156A, SAMD12, EMID1, PGBD2, RHOU, TPST1, RPRD1B, ARL2, APOBEC3C, SAT2,
PLS1, NDE1, ZNF646, WTAP, NANOG, TAX1BP1, DTX4, QTRT2, CHODL, STARD7, TMEM263, TXNDC11, CLCN3, CDCA2, FBXO38, DET1, ARNT2, MIMS2, TSPAN12, RELL2, SLC26A7, PIGH, PLVAP, NRN1, SOX7,
GLS2, MYO7A, ZNF284, CRYAB, LDHD, ABCC6, ESRRG, C7orf25, ADAMTS5, PPARG, DUSP15, SPMIP4, TMEM175, IL17RE, KCNJ2, PTH2, SLC15A2, SMIM10L2B, FAM90A1, HNRNPA1L2, TNC, XKR9, GABRA1, WLS, BCS1L,
CXorf65, AKR1C3, SLC16A11, LACC1, TNFRSF6B, ZEB2, ATG9A, SUV39H1, ELMO3, SOX10, TNNT2, PNMA3, SPESP1, RASSF10, ZBTB47, SPINK1, TMEM278, FKBP6, GPR34, ALX1, MYH2, LDB3, HTRA1, IK, IQUB,
SLC2A9, APOBEC3B, APOBEC3H, DECR2, PELI3, CHRNA9, DOK3, ABHD14B, CSK, FKBP9, UNC93A, NHLH2, HEMK2, LOC107985101, LIPT2-AS1, SPDYE12, H2AC7, H2BC17, ODAD3, ITPRID1, MARCHF9, BRME1, PTGR3, RIPOR3, INKA1,
DNAAF11, FCSK, MTSS2, USP6, HSPA12B, COL13A1, LDHAL6A, CBLN2, ACTA1, GAS6, FPGT, ZSWIM3, AGT, TUBA3D, LTBP2, WSCD2, TM6SF2, IFITM2, OR2A5, SPSB1, KRTDAP, SMPDL3A, GUCA1A, CATSPER4, CXCL14,
NPNT, SLC41A2, ZNF350, ZNF688, BEST1, NOXA1, PINLYP, OR10AG1, STPG1, MTMR11, HSF2BP, XRN2, ATP2B3, CYP4V2, PIWIL4, KCNT1, TMEM38B, L1CAM, MAP3K6, VAMP5, IFRD1, CALB2, OTUB2, FBP2, SCRN2,
TAC4, SCX, SCT, TAGLN3, KCNF1, SPATA1, TNNI3K, MRI1, TEKT5, SHISA8, CSRNP3, LIMCH1, C2CD4C, TMEFF2, TBXA2R, KLF1, TIGD6, IGFBP5, CLIC6, HHAT, LRRC47, EBF3, EBF2, FLVCR1, DACT2,
IGFBP3, SHOX2, OR56A4, TBC1D13, KRT222, CXCR4, PRSS3, ETNPPL, RSPH10B2, SLFNL1, DDX60, TMCC2, ITGA5, CDC42EP5, ASXL3, HDDC3, GLIPR1, FBF1, INSL3, CFAP126, CD247, TM4SF19, PCDH20, PLAC8L1, ART3,
CPEB1, NR1D1, GALNTL6, TMEM255A, SYT3, PATL2, PLA2G7, CKMT1B, ATP10D, ZNF750, KBTBD8, LSMEM2, SLC4A4, USP35, IGF1, FBXL22, DCDC2B, SCUBE3, FCRLB, CYP4X1, CTSK, CTSO, NT5C1A, SCD5, PNLIP,
PLAC9, PLAC8, PRSS33, KLK10, TFAP2C, NLRX1, SPHK1, KISS1R, RASSF4, CHD8, ADH4, GRIN2C, DIO1, ATOH1, THSD1, ASNS, CLVS2, PROM2, ZNF563, LHX1, BLOC1S3, LHX6, EXOC8, SLC22A4, PRR29,
MDH1B, HBZ, ZNF615, ZNF555, TSC22D3, CYP1B1, CA9, NFKBIL1, LIPT1, C16orf89, ARRDC1, GLRA3, BCHE, LEMD1, TMEM140, YY2, CCDC30, MTHFR, ACVRL1, TBC1D8B, ZNF354B, ARSD, STAB2, MMP9, FSTL3,
FGF13, KCNH4, GPATCH11, C17orf100, THEM5, ALLC, PEX11A, ABCA12, SLC24A4, HS3ST1, CYP46A1, HHIP, PLA2G4A, ZMYND10, TMEM51, MCF2, ZNF385C, MCRS1, CBR3, ZFP37, EPSTI1, SSPN, RDH10, ACADS, KAT2B,
ZNF487, IDNK, MAP3K8, NLRP9, C17orf78, ANGPTL1, POPDC3, TRMT10A, CSTF2, WNT9A, KCNK15, DNAH1, AMACR, CFAP20, TBC1D8, PARK7

Decreased expression (232):
TMEM219 NUP43 PSME2 FBXO44 RPGRIP1L CCDC28B KLHL7 DOCK2 CRYM REL LIN7C CCDC93 SLC1A6 ANKMY2 SLC38A6 KLF3 ZNF7 VPS52 TMEM254 PIMREG PRDM15 DZIP1L ZNF564 ACOX3 NAA60
RASSF7 NCOA2 ERCC1 ZBED5 ZNF200 JUNB OGDHL PLEKHG1 MOCS1 LRRTM3 COQ10A NFE2L2 HTR7 MEGF9 ARHGEF5 NXPH1 WTIP MED19 TTLL3 RTN4R PMEL SLC43A1 DDX20 RHD TPCN2
CASP8 LGALS1 COX17 TSC22D4 HPDL DCBLD1 CNTNAP3B HMSD MSS51 IL17RA ESRRB TNFAIP2 ADAMTSL1 CHD1L AIP IQANK1 PANK1 FAM185A ADGRG5 HEYL STMN3 NOMO2 LPIN1 ACSL3 MISO1
ARVCF TUBGCP2 USP5 IFTAP PIERCE1 SKIC2 MICOS13 JPT1 MIDEAS MELTF SLC7A10 FZR1 TEX264 PDIK1L SOAT1 ZBTB10 PIK3CD SERTAD3 CRAT PEX2 RTL4 CAPN15 SPSB2 ZNF174 LYSMD2
HLA-DRA MTMR6 MYO18A ESRP2 SYCE1L ZFP2 ZNF512B OSCP1 FAH PLCB2 KCNAB2 SWT1 ITGB1BP1 C11orf68 TCEANC ZFPL1 QSOX2 TIGD1 TAC3 TMEM201 AFAP1L2 SARM1 CNPPD1 MAN1A1 TM9SF1
ZFP69B AS3MT HYLS1 FNDC4 NSUN4 CNPY4 PHLDA2 RIC8A SORCS2 KCNN3 ZNF213 HES1 NLGN2 ADRA2C LPCAT1 LPCAT4 ZNF114 ART5 C4orf36 RGS2 COL6A2 MAP2 ATP4A SHANK3 NTN1
ERG GTF2H5 IFI30 CASD1 CRYBG3 DNAJB4 LRIG3 SDHB KCNK17 VIPR2 ALDH1A3 METTL16 NPW EPHB6 ANG ABCA7 FAM110C GORASP1 C2orf76 ATP1A3 CFLAR FAM53A PDGFRL C11orf65 DOHH
TMEM53 GSAP B4GALT1 DYNC1I1 NEU3 CARMIL1 ZNF12 NID1 FYCO1 LRFN2 MBNL2 MFSD12 SRRD LCTL ZBTB3 LUZP2 FUS VPS72 AKAP12 PPIF ITGA7 HUWE1 FAM120B NUCB2 PLPP5
INSR SYT6 TSFM ACTN1 ACSS2 HJURP FZD2 PTTG1IP ZNF629 PURG RBFOX3 HEG1 PBX4 UBL5 SPICE1 SLC25A46 HDAC7 PGAM1 PRR5 FBL RBM27 TOR1B AHSA1 METTL9 ATF7IP
JPH4 PMPCB ARHGEF10L SVIL CTNNA1 SPRED2 EPB41L2

Gene set: SMC4
structural maintenance of chromosomes 4. Members of the structural maintenance of chromosomes, or SMC, family (e.g., SMC1A; MIM 300040) are critical for mitotic chromosome condensation in frogs and for DNA repair in mammals.[supplied by OMIM, Nov 2010] (NCBI Entrez Gene Database, 10051)
